Gene set: BRD-K34836852
Species: Homo sapiens
Database: Harmonizome dataset LINCS L1000 CMAP Chemical Perturbation Consensus Signatures
Set type: small molecule perturbation
Association: gene-small molecule associations by differential expression of gene following small molecule perturbation
Measurement: gene expression by L1000 assay

Increased expression (11):
DCUN1D4, MCOLN1, SIRT3, CISH, NID1, LILRB1, SLC15A3, PLCL1, FGR, SEMA4D, PLAAT3

Decreased expression (15):
- GAPDH (glyceraldehyde-3-phosphate dehydrogenase)
- NFATC3 (nuclear factor of activated T cells 3)
- TRMT9B (tRNA methyltransferase 9B (putative))
- PCDHA2 (protocadherin alpha 2)
- ANKRD36BP2 (ankyrin repeat domain 36B pseudogene 2)
- NSUN6 (NOP2/Sun RNA methyltransferase 6)
- TMEM156 (transmembrane protein 156)
- GNGT1 (G protein subunit gamma transducin 1)
- CNTN5 (contactin 5)
- ADAM3A (ADAM metallopeptidase domain 3A (pseudogene))
- MAP7 (microtubule associated protein 7)
- KRTAP1-3 (keratin associated protein 1-3)
- ALPI (alkaline phosphatase, intestinal)
- ANKEF1 (ankyrin repeat and EF-hand domain containing 1)
- E2F2 (E2F transcription factor 2)
